BMPR1A
Homo sapiens, CM4AI KOLF21J CRISPRi Gene Perturbation Atlas, Harmonizome

Up-regulated genes (326):
AADACL3 ABAT ABCA9 ABCG5 ACAA1 ACADL ACOXL ACTA2 ACTL10 ACTL8 ADAM21 ADD3 AGXT2 AKR1B10 AKR1C3 ALK ALOXE3 ALX4 AMER3 ANKRD33 ANKRD53 ANKRD62 AOC3 APEX1 APOBEC3G
AQP1 ARL14EPL ARL9 ASAH2 ASB17 ASCL3 ASGR2 ASPA ATP5F1D AWAT2 AXDND1 B3GNT4 BATF2 BFSP2 BIRC5 BNIPL BOLA2 BRINP3 C10orf90 C13orf46 C1GALT1C1L C1orf105 C6orf118 CASQ2 CASTOR1
CATSPER4 CCDC13 CCDC159 CCDC180 CCDC62 CCL27 CCNB1IP1 CCNC CCR3 CD200R1 CD8A CFAP43 CFAP47 CFAP73 CHIT1 CHL1 CIROZ CKM CKS1B CLCN1 CLDN2 CLTA CNTN3 COLEC10 CORO6
COX7A2 CSDC2 CSNK2A2IP CSPG4 CTF1 CTRL CUL9 CX3CL1 CYP2C19 DEFB131B DMBX1 DNAH8 DRD4 DSCC1 DUSP13B DYRK1A EEF1A1 EFCAB12 EGFL6 EHMT1 ELMO3 EP400 ERVFRD-1 EVI2A EXD1
F11 FAM110B FAM131B FAM133A FAM209A FAM222A FAM90A1 FAU FBXO39 FSAF1 FTL GABRQ GATA2 GATA4 GCNT3 GCOM1 GHITM GJC3 GMFG GMPR GNAT3 GNPAT GNPDA2 GOLGA8H GOLGA8J
GPATCH4 GPLD1 GPR162 GPR37L1 GPRC5A GREP1 GRIA2 GRIK1 GRK7 GSTT2 H3-7 HAPSTR1 HAS1 HIGD2A HKDC1 HLA-DPA1 HMGCLL1 HNF4G HORMAD2 HPR ID4 IFT54 IL17RC IL37 IL5RA
ILDR2 ITGAX ITGB2 ITPR3 JHY KCNC2 KCNJ2 KCNN1 KLK5 KNG1 KRTAP5-2 LCN1 LIPH LOC114841035 LOC124906010 LOXL2 LRRC31 LRRC38 LRRC46 LSM6 MAB21L2 MAFA MAJIN MAN2B2 MAP6
MARCHF11 MGAT2 MMP28 MR1 MUTYH MYH3 MYL11 NACA2 NDUFA6 NHERF2 NKPD1 NLRP1 NME8 NMUR1 NPIPB15 NRROS NRSN1 NT5C1B OPTC OR1C1 OR2A5 OTUB2 OTUD6A OXSM PARVG
PCDHA8 PCDHB6 PHYHIP PHYKPL PIPOX PKP1 PLA2G5 PLCD4 PLCZ1 POLD3 POLR3F PPP1R12A PPP1R1B PPP1R3D PPP3CB PRDX2 PRDX6 PRH1-TAS2R14 PRL PRM1 PRR16 PTH2R PTPN22 PTPRF PTPRQ
PYDC1 R3HDML RAB21 RAMP2 RASL10A RBPJL RDH16 RECK RNF224 RPL10 RPL11 RPL12 RPL18 RPL32 RPL35A RPL7A RPLP1 RPS12 RPS15A RPS16 RPS2 RPS23 RPS25 RPS27A RPUSD2
RTN4RL2 RYK SCG2 SCIN SCN10A SCN2A SEC61B SERPINA11 SERPINB8 SETD4 SH2D7 SIDT1 SKIDA1 SLA2 SLC11A1 SLC17A7 SLC22A16 SLC2A10 SLC35A4 SLC39A4 SLC4A1AP SLC9C1 SMIM31 SMIM36 SMIM45
SNRNP200 SNRPG SPATA20 SPATA31H1 SPDYE6 SPHK1 SPOCK2 SPRY3 SRGN SRRM4 ST6GALNAC2 SVOPL SYT15 TAF1C TAS1R2 TBX21 TBX4 TCIRG1 TDRD9 TDRKH TECTB TGM1 TGM4 THAP10 THSD1
TIGD6 TMC2 TMEM190 TMEM196 TMEM225B TMPRSS11A TNN TPH1 TPT1 TRPM2 TSGA10IP TSHZ1 TTC9B UBL4A UBQLNL VAV1 VN1R1 VWA3A XG XKR4 XKR9 ZBTB37 ZFP91 ZIC4 ZNF540
ZNF98
